# CPC010 MCF7 24H-raltitrexed-10.0

Organism: Homo sapiens
Source: Enrichr library LINCS L1000 Chem Pert
Set type: genes differentially expressed after treatment with a drug or compound
Resource: https://clue.io/

Up-regulated or higher (100):
ABCA5, ABCA6, ACSBG1, ADCY9, ADCYAP1, ADH5, AK2, AMACR, ANXA2P1, AP1M2, APEH, APOBR, APOE, ARL4A, ARPC2, ASCL3, ASMT, ATP2B1, ATP2C1, ATRAID, ATXN1, ATXN7L1, B9D2, BAIAP2, BGN,
BNC2, CACNA1I, CACYBP, CAPN6, CASP10, CAV2, CCDC106, CCDC177, CCDC92, CD4, CDH8, CEBPD, CEP83, CFH, CFLAR, CHMP7, CHST3, CLN8, CNOT4, CPNE6, CRTC3, CRY2, CRYZ, CSNK2A1, CTRB2,
DDB2, DDIT4, DGCR6L, DLEC1, DRD1, DTX2, DUSP22, EDEM3, ELAVL2, ELOVL6, ENPP1, ERBB2, ESR1, ETV2, FAM163A, FASTKD2, FBXO11, FDFT1, FOXL1, FZD3, GNL3L, HEBP1, HLF, HLTF, HNF4A,
HTR5A, IL21R, IMP4, IQGAP1, ITGAE, LOC100170939, METTL4, NOC2L, NOSIP, NR1H2, NVL, PCLAF, PPIL2, PPWD1, PROS1, RAC2, RPAP1, SH3BP5, STXBP1, SUGCT, TMEM59L, TP53, TRIM13, UBQLN2, WSB1

Down-regulated or lower (65):
- LRP10 (LDL receptor related protein 10)
- PDE4DIP (phosphodiesterase 4D interacting protein)
- DAXX (death domain associated protein)
- EGFL6 (EGF like domain multiple 6)
- NR0B2 (nuclear receptor subfamily 0 group B member 2)
- CD47 (CD47 molecule)
- TIMM17B (translocase of inner mitochondrial membrane 17B)
- ECEL1 (endothelin converting enzyme like 1)
- CCND2 (cyclin D2)
- ATP5MJ (ATP synthase membrane subunit j)
- IRS4 (insulin receptor substrate 4)
- ATP2A3 (ATPase sarcoplasmic/endoplasmic reticulum Ca2+ transporting 3)
- ZNF787 (zinc finger protein 787)
- TFDP1 (transcription factor Dp-1)
- CCNC (cyclin C)
- COA1 (cytochrome c oxidase assembly factor 1)
- H3-3B (H3.3 histone B)
- P4HA2 (prolyl 4-hydroxylase subunit alpha 2)
- CDC14A (cell division cycle 14A)
- PXDC1 (PX domain containing 1)
- HROB (homologous recombination factor with OB-fold)
- KLF3-AS1 (KLF3 antisense RNA 1)
- C1orf116 (chromosome 1 open reading frame 116)
- CXCR5 (C-X-C motif chemokine receptor 5)
- GFI1B (growth factor independent 1B transcriptional repressor)
- GPR25 (G protein-coupled receptor 25)
- EI24 (EI24 autophagy associated transmembrane protein)
- CEP57 (centrosomal protein 57)
- AAK1 (AP2 associated kinase 1)
- STAT5B (signal transducer and activator of transcription 5B)
- IFNA2 (interferon alpha 2)
- ODR4 (odr-4 GPCR localization factor homolog)
- ASB1 (ankyrin repeat and SOCS box containing 1)
- CD3G (CD3 gamma subunit of T-cell receptor complex)
- HGFAC (HGF activator)
- FBN1 (fibrillin 1)
- DSCC1 (DNA replication and sister chromatid cohesion 1)
- EIF4G1 (eukaryotic translation initiation factor 4 gamma 1)
- AHCYL2 (adenosylhomocysteinase like 2)
- CIC (capicua transcriptional repressor)
- SMNDC1 (survival motor neuron domain containing 1)
- NUSAP1 (nucleolar and spindle associated protein 1)
- GPATCH3 (G-patch domain containing 3)
- NR0B1 (nuclear receptor subfamily 0 group B member 1)
- APOOL (apolipoprotein O like)
- TIMELESS (timeless circadian regulator)
- ELF5 (E74 like ETS transcription factor 5)
- DEGS1 (delta 4-desaturase, sphingolipid 1)
- CNIH1 (cornichon family member 1)
- FOS (Fos proto-oncogene, AP-1 transcription factor subunit)
- CDK10 (cyclin dependent kinase 10)
- RPN1 (ribophorin I)
- ARHGDIB (Rho GDP dissociation inhibitor beta)
- OXCT1 (3-oxoacid CoA-transferase 1)
- CLINT1 (clathrin interactor 1)
- C22orf31 (chromosome 22 open reading frame 31)
- ACTB (actin beta)
- CHML (CHM like Rab escort protein)
- ZNHIT3 (zinc finger HIT-type containing 3)
- TRMT5 (tRNA methyltransferase 5)
- CEP104 (centrosomal protein 104)
- ARID3B (AT-rich interaction domain 3B)
- CSNK1G1 (casein kinase 1 gamma 1)
- ANKLE2 (ankyrin repeat and LEM domain containing 2)
- BAD (BCL2 associated agonist of cell death)
